Set: Mouse tailskin 5 months vs 30 months GSE35322 aging:159
Species: Mus musculus
Database: Enrichr library Aging Perturbations from GEO
Study: GSE35322
Set type: genes differentially expressed between older and younger samples
Resource: http://www.ncbi.nlm.nih.gov/geo/

Up-regulated or higher (231):
Olig1, GM19913, A130078K24Rik, C77097, Lrrc31, Krt6b, 6430537K16Rik, AU021760, Agrp, Gm10036, 3110080O07Rik, Piwil2, D930050J11, Xlr3b, 1500032P08Rik, D2Ertd612e, 5830427D02RIK, AU019559, 9930017N22Rik, Atosa, GM19858, 4930518I15Rik, 6330417A16Rik, S100a8, Ucn2,
Gm15535, BB166591, E330022O07, LOC100503186, D330040H18Rik, Ccdc25, Cd209b, Fos, D230019N24Rik, Xlr4c, 9430064K01Rik, D15Ertd180e, Rnase2a, Akr1c12, Gm19313, Tac4, A230103L15Rik, D130062J21Rik, C80918, D1Ertd75e, C79242, Cdkn2a, B430316J06Rik, Lce3a, 9330156P08Rik,
2900042A17Rik, 8430436C05RIK, Scgb2b27, W91776, Defb3, Abca4, Mid1, BC046401, Cyp17a1, 4930406D14Rik, D630038D15Rik, Gm26688, Gm19929, 8030494B02RIK, Il17b, 4432414F05Rik, 9530082P21Rik, Ddn, E030016H06Rik, Ly6k, D19Ertd409e, Marchf3, 1700010D01Rik, 9930024M15Rik, 2810428J06Rik,
B230216N24Rik, LOC100503146, A130010C12Rik, Lncpint, D5Ertd255e, Cartpt, Pgbd5, Dmrta2, Atp2b4, AA986715, 9030619P08Rik, 6030451C04Rik, Prss16, D130062J10Rik, 2610319H10Rik, 8430437O03Rik, Akr1c13, A130004G11Rik, 4633401B06Rik, Fxyd7, Aqp5, GM10114, E430022K19Rik, Gm2590, LOC102639841,
Slc16a11, Myh7, Gm20199, Ankrd52, 4833444G19Rik, 4833441D16Rik, 9630019E01Rik, E230012J19Rik, 2310066F23Rik, D9Wsu74e, Gm4274, Tnni3, A430108E01RIK, Irs2, Gpr15lg, Pla1a, AU041474, Gm6146, A630057N01Rik, Retnla, C530014P21Rik, A430102J17Rik, A930004J17Rik, Vsig4, Trim72,
E330018D03RIK, Ints6l, Wfikkn1, Syne2, Idi2, A130012E19Rik, Gp1bb, Pglyrp2, Ccl17, Carns1, 4933411D12Rik, Mela, Frg1, D15Wsu126e, Ccdc158, GM20120, C78505, 5830407P18Rik, LOC553089, 4833419G08Rik, A630038E17Rik, LOC75771, AA415038, 4833414E09Rik, 9630010G10Rik,
GM3626, Trank1, 5930436O19Rik, Rpl31-ps1, AI428301, D030041H20RIK, Ovgp1, Gm20274, Zfp692, Xlr5a, Birc2, D10Bwg1070e, Slc5a9, C76876, C430003N24Rik, Hamp, Rbm39, Cyp2g1, Scgb1b27, A930013F10Rik, AA409587, Prg4, AA409749, D5Ertd505e, AA407331,
Cyp8b1, Apol9b, 8030425K09Rik, D5Wsu152e, AI225934, 9530029O12Rik, 7030407E18Rik, 5830411J07Rik, C77405, 6030400A10Rik, Lce3b, 4833412E19Rik, Gm19816, D130023J23RIK, Lcn2, B930053N05Rik, Cyp2s1, Slpi, Pou5f2, A430093F15Rik, S100a9, Nmu, E230008O15Rik, Ndel1, Gpr35,
2210402A03Rik, 9530059O14Rik, Trmt13, 5730411F24Rik, A330106F07Rik, Tnnc1, Akr1c18, 2810405F15Rik, B930096F20RIK, D11Ertd717e, D7Ertd183e, Rhbdl2, Scart1, D930017J03Rik, 5430434G16Rik, C130068B02Rik, Chad, D2Ertd63e, H2bc23, Amhr2, 2900064B18Rik, 2610202C22Rik, Pmaip1, 6430537I21Rik, A430081F14RIK,
Saxo5, D19Ertd132e, D1Ertd564e, 5330406M23Rik, Slc22a29, Rpl21-ps10

Down-regulated or lower (369):
Lsamp, AI256396, Msrb2, C1qtnf3, Mrgprf, Tril, Pycr1, Acta1, Tlr7, Triqk, Slc2a13, Krtap31-1, P3h3, Adamts15, Slc16a7, Egflam, Krtap13-22, Mrgprb1, Rasl11b, Sprr2a2, Opcml, AY036118, Tdo2, Slc2a10, Ctsk,
Col6a2, Ct55, Krt39, Csdc2, Nnat, Krt26, Slc16a12, Gxylt2, Gal, Fat4, Krtap7-1, Slc30a2, Adcy2, Mmp3, Smim3, Synpr, Mgp, Apol6, Mmp23, Iigp1, Lum, Agtr1b, Gm266, Krtap3-2, Ckmt2,
Pcp4, Stox1, Tnnt3, Mup7, Rpl39l, Ecrg4, Krtap9-20, Pheta2, Krtap13-1, Ube2l6, Npl, Snai1, Ppp1r3c, Mpeg1, Krtap4-13, Itgbl1, Plppr4, Ly6g6d, Olfml1, Krt34, Fcgr4, Padi3, Cass4, Mkx, Krtap17-1,
Tnmd, A030005L19Rik, Actc1, Vstm2a, Padi1, Itm2a, Kera, Iqschfp, Loxl2, Pln, Glt8d2, Krtap5-5, Smpx, Mup2, Pcdh20, Krtap28-13, Nnmt, Arfgef3, Acta2, Mlf1, Aldh1a7, Myh2, Armcx3, Krtap6-3, Myom1,
Rtl6, Tchhl1, A030005K14Rik, Sult1e1, Cpxm1, Nrep, Krtap2-4, Mcpt4, Cd48, Adam12, Ctse, Stra6l, Krtap4-2, Col3a1, Krtap6-2, Orm2, Sprr2j-ps, BC034090, Aard, A030003K21Rik, Cd207, Rian, Chac1, Ms4a7, Krt33a,
Gm11627, Tgtp1, Lrch2, Zfp647, Cpa3, Podn, Il15, Ppic, Myl1, Naalad2, Adamts2, Clec4n, Aspn, Gadl1, Lyg2, Tmem26, Krtap13-20, Map3k7cl, P2rx1, Stmn2, Pappa2, Cthrc1, Slc22a3, Col5a2, Serpina3m,
LOC100504837, Krtap9-22, Kdelr3, Has3, Nid2, Slc38a4, Tfpi, Ret, Col6a3, Myom2, Mlana, Plek, Apol7c, Kbtbd8, Mfap2, Clec14a, Krt20, Sec16b, 4930426D05Rik, Pdgfrl, 9330159F19Rik, H19, Sytl2, Slco4c1, Krtap4-7,
Krtap26-1, Fam171b, Lpar4, Mex3b, Lep, Foxc2, Angptl1, Col15a1, Myl9, Tnn, Prss35, Tspan12, Omd, Armcx1, Ldb2, 2310079G19Rik, Krtap4-16, Wif1, Ahrr, Itga8, Col4a4, Serpinf1, Slc18a2, Krtap4-1, Tent5c,
Rgs18, B3galnt1, Bmper, Igfbp5, P2ry10b, Grem2, Gkn3, Calhm4, C1qtnf2, Col4a3, Cd83, Gm19600, Krtap22-2, Gabrp, Rnase6, C1qtnf6, Mrln, Olfml3, Armh4, Procr, Cldn10, Tfec, Bdh2, Crym, Serpinb6b,
Snord123, Krtap1-5, Akr1c21, Krt27, Prr16, Corin, Scrg1, Kctd21, Krtap19-9b, Lrrc15, Mmp13, Tspan8, Cd300lb, Negr1, D4Ertd103e, Zfp324, Prr9, Pde5a, Mageh1, Lmod1, Mmp11, Sfrp2, Ccdc68, B3gnt9, Ptx3,
Clec4a3, Bhlha9, Actg2, Gem, Akr1c14, Ppp1r3b, Mfap4, Lmcd1, Col14a1, Zfp189, Col5a1, Gpx7, Rassf2, Kcne4, Degs1l, Ca6, Mettl24, Akr1d1, AI314604, Krtap21-1, LOC100048884, Aplnr, Zic1, Cgref1, Krtap13,
Bcat1, Tgm6, Ces1f, Col1a1, Bex1, Arxes1, Ngf, Npnt, Zc4h2, Clec4d, Spin4, BB144871, Clec7a, S100a7l2, Serpinb9, Col11a1, Shox2, Rasl12, Tnfrsf13c, Krtap9-1, Krtap5-3, Krtap4-6, Nxpe4, Ms4a2, Cpz,
Pcdh8, Uggt2, Ogn, Krtap9-3, Krtap6-1, Krtap4-25, Gabra4, Krtap20-21, Prr5, Atp1a4, Sox18, Rcn3, Tmem47, Otop2, Arsi, Qpct, Epha3, Hepacam2, Myh11, Zfp719, Cnn1, Sgcg, Armcx2, Tceal1, Frem1,
Gdf10, Bmp5, Tmem119, Med18, Kcnt2, Clvs1, Rsl1, Smarca1, Klhl42, Fcer1a, Zfp469, Hey2, Hmgcll1, Il1rl1, A030014E15Rik, Fibin, Defb8, Gm7544, Cacna2d3, AU018091, Zfp429, Zfp658, Cps1, Irgm2, Sucnr1,
Slc38a5, Cma1, Tagln, Tmem238l, Taf3, Vash2, Zfp708, Milr1, Fap, Chrna7, Krtap6-5, Hoxa11, Srpx, Vsig8, Alb, Gprc5d, Tph1, Zfp563, Rnf128
